Silenced gene: ZMYND11
Species: Homo sapiens
Database: CM4AI KOLF21J CRISPRi Gene Perturbation Atlas, Harmonizome

Up-regulated genes (226):
BGN, PMP22, CDK5R2, LPAR5, CREM, UBE2V2, TMEM200C, LY6G6F, KRR1, BTG4, C20orf204, NGF, PAX6, GATA6, FGFBP2, SCNN1G, FUT6, PDE6A, FCRLB, VWA3A, NOX3, TMEM176B, ABCC11, MEI1, TMPRSS11F,
IAPP, OR9Q1, NCKAP1, LEP, CFAP157, SNU13, GASK1B, JSRP1, TRPV6, PIH1D2, VCX, STAT3, ARL5C, ADAM29, PCDHB10, RASAL3, FEZ2, USP17L2, GARIN1A, DEPP1, CYP3A7, TMBIM6, SERPINI2, SCO2, GUCY2D,
ASIC3, CNPPD1, FXYD1, RECQL4, PEX12, MS4A4E, TRAF3IP3, HAMP, AOC1, TBXT, HNF1B, MAP3K14, RHBDL1, DNAI3, FCER1G, WNK1, RHEX, LRRK2, PHYHIP, GOLGA6L7, NGB, NLRP9, OR52N2, DIPK1C, ASB7,
LYNX1, TMEM151A, NMUR1, PNMA8B, RNF123, CLUL1, ABHD1, COX7A1, INSL6, SLC17A6, SDHD, DES, SORBS1, FBXO39, C20orf144, USP26, CATSPER3, SPMIP10, C2CD4B, LTB, TIGD3, MYOG, HSPB6, PTBP3, PABPC1L2A,
SLC16A8, TBPL2, CD8A, TRIM50, PPP2R5D, IGFBP3, TG, CACNA1G, ART1, SPATA1, RAX, ASGR1, C1orf202, LACRT, RAG1, ZFX, LINC02798, MORN3, ZAN, PDZRN4, SMPD1, PADI1, B4GALNT2, SPDYC, APOL3,
CACNG1, ADAMTS18, PP2D1, GJA9, SOST, YARS1, RIBC1, FOSB, C1QTNF9, CSNK2A3, CCDC197, ACCS, NUGGC, POU2AF1, CLDN14, NKPD1, RP9, PLB1, SCN3B, ABCA9, IL25, SPHKAP, HRG, MAGEB17, LURAP1L,
PAGE4, BFSP2, PROP1, DRC4, C17orf113, LSM14B, TMIGD1, CHAD, PHF24, CEP250, REM2, PLA2G5, KISS1, SHISA9, OPRM1, CPTP, AGXT2, TRIM9, MYOM2, F7, PTGER4, NPIPB8, SLC16A9, HTR2B, NME8,
FAM43B, ACSS1, CASTOR2, SEM1, NUDT9, MACIR, AKR7L, SLC26A4, PDC, GJD3, OR10A2, PAX7, CDCA3, SLC5A5, IGSF6, LIPN, STING1, SACK1A, KRT72, NR4A3, MEIKIN, RAG2, IDH1, FGF21, OPTC,
DPY19L1, ITGBL1, OXER1, CABP4, ZDHHC16, INHBC, PTPN20, ILDR2, ZNF491, RAD51AP2, IHO1, AVP, TMEM100, NPIPB7, THY1, RBM24, TOMM20L, TRAPPC3, CCDC194, CLEC4A, AQP4, DPF3, CDK3, DHRS9, HCK,
HOMER2
